Arid3A Arid3B Regulated Genes GSE129082 1
Homo sapiens, Enrichr library RNAseq Automatic GEO Signatures Human

Study: GSE129082
Set type: genes differentially expressed between conditions of a GEO RNA-seq study

Up-regulated or higher (250):
AC005336.4, AC007192.4, AC007325.2, AC084219.2, ACE2, ACOXL, ADGRF4, AMD1, ANKRD22, ANXA8L1, APOL3, APOL6, ARHGAP31, ARL14EPL, ASAH1, B2M, BEND6, BIRC3, BRME1, C12orf56, C1QTNF3, C1QTNF3-AMACR, C3, C8orf48, CA2,
CACNB4, CASP1, CCDC121, CCNE2, CD180, CD24, CD47, CDADC1, CDC50B, CDK15, CDSN, CEMIP, CFAP52, CFB, CHRNA7, CHST15, CLK1, CLK4, CMKLR2, CMPK2, CNBD2, COL4A3, COL4A5, COL4A6, COXFA4L3,
CREG2, CTD-2192J16.17, CYP2F2P, CYP4F3, DIO2, DPP4, DPYSL3, DRC9, DUSP4, DYNC1I1, ECEL1P1, EFHD1, EIF4EBP3, EIF5A2, ELFN2, EPGN, ESPN, ETV7, FAHD2P1, FAS, FBN1, FFAR2, FGF7, FLVCR2, FSIP1,
FUCA1, GALNT5, GASK1B, GBP4, GJB2, GNAI1, GNRHR2, GRAMD2A, GUCY1A1, H2AC11, H2AC17, H2BC18, H2BC19P, H2BC9, H3C8, HEG1, HSPE1-MOB4, ID2, IFI27, IFI44, IFI44L, IFI6, IFIT1, IFNGR1, IL15,
IL1R2, IL20RB, IL22RA1, IL7R, ING3, INHBB, ITGB2, KBTBD8, KCNT2, KCTD12, KDELR3, KIAA0825, KLF9, KLRK1, KMO, KRT16, LACTB, LAMP3, LBH, LDHAL6CP, LGALS4, LIFR, LRAT, LRGUK, LRIG1,
LRRC8C, LXN, MAB21L4, MAL, MARCHF10, MARCHF3, MARK2P9, MDGA1, MFAP3L, MMP7, MPZL2, MX1, MX2, NAT1, NBPF2P, NCOA7, NDUFC2-KCTD14, NECAB1, NEDD9, NME5, NMNAT2, NNAT, NOSTRIN, NRSN1, NSG1,
NTRK2, NUDT11, OAS2, ODAPH, PCDH18, PCDHB13, PDE4B, PLA2G7, POSTN, PPP1R14C, PRKCH, PRORSD1P, PRPS1P2, PSG5, PTHLH, PTPRR, PWWP3B, QPCT, RAB19, RAD9B, RAMACL, RASSF4, RBM11, REEP2, RFTN2,
RGPD6, RGS17, RIGI, RIMS1, RNASE4, RP1-34B20.21, RP11-1280N14.3, RP11-159D12.5, RP11-181C21.4, RP11-298A10.1, RP11-309L24.4, RP11-313J2.1, RP11-366M4.11, RP11-438J1.1, RP11-468E2.2, RP11-50E11.2, RP11-552F3.12, RP11-561B11.2, RP11-613M10.8, RP11-686D22.7, RP11-729L2.2, RP13-33H18.1, RP3-403A15.5, RP4-657E11.10, RPL36A-HNRNPH2,
RTN4RL1, RTP4, S100A9, SAA4, SDHAP3, SFRP1, SGMS1, SHISAL2A, SKIDA1, SLC15A2, SLC30A1, SLC39A8, SLC46A3, SLC9A7P1, SOWAHA, SPATA31H1, SPCS2P4, SPEF2, SSPN, STEAP4, STX11, STXBP6, SYNC, TBX3, THBS1,
TLR1, TLR2, TLR3, TLR6, TMEM42, TMEM71, TNFAIP8, TNFSF14, UGT1A6, UPK1B, VNN1, WNT4, XG, XKR7, YBX1P6, ZBED2, ZC3HAV1, ZNF100, ZNF286B, ZNF385B, ZNF559-ZNF177, ZNF57, ZNF704, ZNF8-ERVK3-1, ZNF90

Down-regulated or lower (250):
AC004453.8, AC005682.6, AC007969.5, AC008686.1, AC008759.1, AC008914.1, AC016712.1, AC068533.7, AC156455.2, ACOX2, ACP6, ADIRF, AL365181.1, AMIGO2, AMT, ANKRD1, ANKRD2, ANKS4B, ANO7, AP000347.4, AR, ARID3B, ASIC3, ATF3, AURKC,
AXL, B3GNT8, BCAN, BEST3, BGN, BICRA, C10orf55, C1QTNF12, C20orf204, C6orf52, CCN1, CCN2, CCN5, CD22, CDH4, CGB2, CGB3, CGB5, CHST5, CLCN6, CLMB, CLTCL1, CMIP, CMTM8, CNDP1,
COX6B2, CPLX1, CREB3L1, CROCC, CTB-60B18.10, CTB-60B18.17, CTB-60B18.22, CTD-2192J16.15, CXCR5, DDIT3, DDX12P, DENND2A, DLX2, DPF3, DRC10, DUSP1, DUSP6, DUSP8, DYSF, EDN1, EEPD1, EGR1, EIF2S2P4, ELAPOR1, ENKD1,
ENO2, F8A3, FAM171A2, FAM86HP, FARP1, FASN, FGF1, FGFBP1, FOXQ1, FOXS1, FRRS1L, FTLP3, FXYD7, GADD45A, GDF15, GDNF, GLIS2, GOLGA7B, GOT2P2, GPAA1P1, GPR17, GRIN2D, GSTA4, GSTT2B, HIC1,
HKDC1, HLA-V, HPCAL1, HRK, IER2, IER3, IL21R, IL31RA, INHBE, INPP5D, ISL2, JUN, KCNJ3, KCNMA1, KIF1A, KLF15, KLHL29, KLK14, KNDC1, KPNA7, KRT18P11, KRT80, KYAT1, LAX1, LETM2,
LHX1, LIME1, LLNLF-173C4.2, LLNLF-176F2.1, LMCD1, LPAR4, LRRC4B, LRRC75A, LSP1, LSS, LTBP2, LTBP3, LURAP1L, MAPT, MARCHF4, MAST1, MDC1, MIR9-1HG, MPP1, MS4A4E, MSANTD3, MSH5, MTND1P23, MYC, MYH16,
NCOR2, NOG, NOS3, NOTCH4, NOVA2, NPIPA8, NTF4, NUAK2, NYAP1, OAZ3, OR2A20P, PCED1B, PDZD7, PEAR1, PFKFB4, PHLDA1, PIM1, PITPNM3, PKD2L2, PODXL2, POU2F2, POU2F3, PPP1R15A, PRH1-PRR4, PROC,
PROCA1, PRSS53, PTGIR, RASA4B, RASGRF1, RCN3, REC8, RENBP, RHOB, RNF122, RP11-1166P10.1, RP11-188C12.2, RP11-291L22.9, RP11-34P13.15, RP11-468E2.1, RP11-51O6.1, RP11-572P18.1, RP11-592N21.1, RP11-734J24.1, RP11-77H9.1, RP11-974F13.5, RP5-837I24.1, RPL13AP20, RPL13AP25, RPL24P2,
RPL24P4, RPL29P19, RPL7P1, RPS2P7, RPS7P11, RPSA2, RPSAP52, SARDH, SCX, SIM2, SINHCAFP3, SIRPB1, SLC19A3, SLC25A42, SLC29A2, SLC45A3, SLC6A8, SMCO4, SMIM1, SMIM11B, SMO, SRPX2, STPG1, SYNPO, SYT17,
TBXA2R, TGM4, TH, THBS4, THSD1, TIE1, TLE1P1, TMCC2, TMEM191C, TRBC2, TRIM17, TRIML2, TTC7B, UBE2SP1, UBE3D, UGT1A10, VIM, WASH3P, WFDC3, WIPF3, WNT7A, ZBTB45P1, ZC3H12A, ZNF135, ZNF208
